CPC014 HCC515 6H-BRD-A11702965-10.0
Homo sapiens, Enrichr library LINCS L1000 Chem Pert

Set type: genes differentially expressed after treatment with a drug or compound
Resource: https://clue.io/

Up-regulated or higher (73):
- ACSF2 (acyl-CoA synthetase family member 2)
- IFI44L (interferon induced protein 44 like)
- IFNA2 (interferon alpha 2)
- NTRK2 (neurotrophic receptor tyrosine kinase 2)
- NCK2 (NCK adaptor protein 2)
- G3BP2 (G3BP stress granule assembly factor 2)
- IDH2 (isocitrate dehydrogenase (NADP(+)) 2)
- CTNNA1 (catenin alpha 1)
- CDK19 (cyclin dependent kinase 19)
- IGFALS (insulin like growth factor binding protein acid labile subunit)
- LMF2 (lipase maturation factor 2)
- ITGB4 (integrin subunit beta 4)
- ECEL1 (endothelin converting enzyme like 1)
- ITGA10 (integrin subunit alpha 10)
- CRTC1 (CREB regulated transcription coactivator 1)
- COTL1 (coactosin like F-actin binding protein 1)
- INF2 (inverted formin 2)
- CCT8 (chaperonin containing TCP1 subunit 8)
- HAX1 (HCLS1 associated protein X-1)
- ITGA1 (integrin subunit alpha 1)
- COL1A1 (collagen type I alpha 1 chain)
- OR3A3 (olfactory receptor family 3 subfamily A member 3)
- C2orf68 (chromosome 2 open reading frame 68)
- FBXO24 (F-box protein 24)
- IGF2R (insulin like growth factor 2 receptor)
- LPCAT4 (lysophosphatidylcholine acyltransferase 4)
- CDH6 (cadherin 6)
- BCL6 (BCL6 transcription repressor)
- CROCCP3 (CROCC pseudogene 3)
- DOCK2 (dedicator of cytokinesis 2)
- NPM1 (nucleophosmin 1)
- TM4SF1 (transmembrane 4 L six family member 1)
- RNPS1 (RNA binding protein with serine rich domain 1)
- CDKN2D (cyclin dependent kinase inhibitor 2D)
- C2orf72 (chromosome 2 open reading frame 72)
- CNOT8 (CCR4-NOT transcription complex subunit 8)
- DOCK6 (dedicator of cytokinesis 6)
- ARHGDIA (Rho GDP dissociation inhibitor alpha)
- CCND2 (cyclin D2)
- PSD4 (pleckstrin and Sec7 domain containing 4)
- HUS1 (HUS1 checkpoint clamp component)
- DHRS12 (dehydrogenase/reductase 12)
- AMZ2 (archaelysin family metallopeptidase 2)
- TGFB2 (transforming growth factor beta 2)
- DZIP1 (DAZ interacting zinc finger protein 1)
- ING1 (inhibitor of growth family member 1)
- ADA (adenosine deaminase)
- GNA11 (G protein subunit alpha 11)
- PDGFA (platelet derived growth factor subunit A)
- CIB2 (calcium and integrin binding family member 2)
- IFT81 (intraflagellar transport 81)
- KLC2 (kinesin light chain 2)
- IER3IP1 (immediate early response 3 interacting protein 1)
- CBLL1 (Cbl proto-oncogene like 1)
- ANXA2P2 (annexin A2 pseudogene 2)
- PHC1 (polyhomeotic homolog 1)
- TIMM44 (translocase of inner mitochondrial membrane 44)
- EID1 (EP300 interacting inhibitor of differentiation 1)
- BBIP1 (BBSome interacting protein 1)
- RIPOR1 (RHO family interacting cell polarization regulator 1)
- DPT (dermatopontin)
- JAK3 (Janus kinase 3)
- ASAP3 (ArfGAP with SH3 domain, ankyrin repeat and PH domain 3)
- CHRD (chordin)
- CDK10 (cyclin dependent kinase 10)
- CPSF7 (cleavage and polyadenylation specific factor 7)
- KCNN2 (potassium calcium-activated channel subfamily N member 2)
- MAPRE3 (microtubule associated protein RP/EB family member 3)
- TGM2 (transglutaminase 2)
- NRP1 (neuropilin 1)
- AMT (aminomethyltransferase)
- AAMDC (adipogenesis associated Mth938 domain containing)
- CACTIN (cactin, spliceosome C complex subunit)

Down-regulated or lower (164):
ABCC3, ABCD2, ABCF1, ADAM22, ADH5, AGK, AIF1, AKAP13, ALOX12, ALX3, ALX4, AMACR, AMDHD2, ANGPTL2, ANKRD10, ANXA4, ANXA5, AOC4P, APLP2, AQP1, ARG2, ARHGAP26, ARHGAP44, ARID5B, ARL15,
ARL4D, ASMTL-AS1, ASPHD1, ATP2B1, ATP2B4, ATP6V0E2, AUH, AUP1, BHLHE40, BNIP3L, BTG3, C11orf71, CACNA1I, CALCA, CARMIL1, CASP3, CBL, CBR3, CCDC30, CCKBR, CCN2, CCNL1, CCNT2, CCR2, CCT6A,
CD163, CD6, CDC37, CDKN1C, CHD8, CHRNA5, CHRNG, CHTOP, CKB, CLDN5, CLINT1, CLPX, COIL, COL9A2, COPS7A, CORO1A, CREBBP, CRIM1, CSF3R, CSNK2A1, CTRL, CTSD, CUX1, CUX2, CYBB,
CYLD, CYP3A43, DAXX, DCLK2, DEPP1, DHRS11, DLG1, DMAC2L, DOC2B, DOCK6, ECH1, EED, EGFR, EIF2B1, ELAC1, EML4, EVL, FAM149B1, FBXW12, FDFT1, FKBP4, FKSG49, FLOT1, FOLH1, FOXC2,
FOXH1, FUT7, FZD8, GAS2L1, GATA1, GATAD2A, GIMAP5, GJC2, GLRA3, GNA12, GNAL, GTF3C5, GUCA1A, GYG2, H2AX, H4C5, HAND2, HDAC6, HEG1, HLA-C, HOMER2, HOXD10, HROB, IDH2, IGSF9B,
INPP1, ITGB3BP, JMJD6, JPT2, KIF5C, KLHL21, KRT8P12, LDLRAD4, LGI1, LIPA, LPGAT1, MAP2K5, MELK, MNAT1, NNT, NPR1, PCM1, PHGDH, PLSCR2, PRKAR1B, PTPN21, RAB3GAP1, RAC2, RAD51C, RAD9A,
RASA1, RECK, SGCB, SH3BP5, SKIC2, SLC29A1, SLC35A1, SMNDC1, STAT5B, STUB1, SYNE2, TRMT5, YJU2, ZNF586
